HTT
Homo sapiens, Harmonizome dataset CM4AI KOLF21J CRISPRi Gene Perturbation Atlas

huntingtin. Huntingtin is a disease gene linked to Huntington's disease, a neurodegenerative disorder characterized by loss of striatal neurons. This is thought to be caused by an expanded, unstable trinucleotide repeat in the huntingtin gene, which translates as a polyglutamine repeat in the protein product. A fairly broad range in the number of trinucleotide repeats has been identified in normal controls, and repeat numbers in excess of 40 have been described as pathological. The huntingtin locus is large, spanning 180 kb and consisting of 67 exons. The huntingtin gene is widely expressed and is required for normal development. It is expressed as 2 alternatively polyadenylated forms displaying different relative abundance in various fetal and adult tissues. The larger transcript is approximately 13.7 kb and is expressed predominantly in adult and fetal brain whereas the smaller transcript of approximately 10.3 kb is more widely expressed. The genetic defect leading to Huntington's disease may not necessarily eliminate transcription, but may confer a new property on the mRNA or alter the function of the protein. One candidate is the huntingtin-associated protein-1, highly expressed in brain, which has increased affinity for huntingtin protein with expanded polyglutamine repeats. This gene contains an upstream open reading frame in the 5' UTR that inhibits expression of the huntingtin gene product through translational repression. [provided by RefSeq, Jul 2008] (NCBI Entrez Gene Database, 3064)

Set type: gene perturbation
Association: gene-gene perturbation associations by differential expression of gene A following perturbation of gene B
Measurement: gene expression by RNA-seq

Increased expression (193):
IRF4, ZMYND12, RBM20, GAD2, CPLX3, ARHGEF38, CNTD1, EBLN1, ANKRD65, EFCC1, TMIGD3, SCPPPQ1, CXCL2, KCND3, NDRG1, FAM228A, TEX36, EXOC3L1, PIWIL1, ARMCX5-GPRASP2, PIWIL3, MYBPC1, SOWAHB, KCNE2, RTN4RL1,
SPNS2, ANGPTL5, ADRA1B, AREG, DSPP, SPDEF, MS4A10, PRSS21, LTB, CNTFR, LTK, ASCL5, NMUR1, TDO2, ASMT, WDR87, USP26, SLC6A1, THPO, CHRD, TNFRSF13B, CD93, AGTR1, RAB44, TAS2R5,
PRB1, DNAI2, OR2A7, OR52A5, CELF3, LIX1, GPR20, C19orf67, TYRP1, LYVE1, SLAMF6, MYH13, CLEC19A, SCARB2, DEPTOR, ZNF467, INSM2, OR2AT4, DNASE1L3, ATP13A5, SLC26A1, CFI, TH, TMA7B, ITGB2,
FGB, CLIC5, LENEP, ANKRD40CL, FAM135B, RAB40AL, DHH, CDK20, RSPH10B, CCDC198, CD248, TPPP3, TMDD1, SLC17A6, ETV3L, SERPINB3, TSPAN19, IGIP, FAM237A, SLC36A3, ADAMTSL4-AS2, CTRB1, LHX2, LHX3, PRPH2,
SPHKAP, SCNN1B, TAF7L, TRIM29, AANAT, GPR33, KCNK4, LPAR5, MYEOV, TMEM132D, SPATA25, PRF1, C8orf58, PAG1, CSPG4, MYL10, CLDN14, TMEM86A, TRPM2, CHAD, GGTA1, RNASE11, PTGIR, CXCR2, SPATS1,
SYNE3, ALDOB, ZC3H7B, ZNF726, NAP1L5, ARHGEF15, SCGB3A2, COL4A4, NMD3, TCEAL4, GSTK1, PCDHB2, FZD4, ACSL1, ANKRD12, HMGCS1, PRDM16, HORMAD2, BDKRB2, ATP6V1C1, DLL3, PPP1R3E, GLYATL2, PPL, FBXW10B,
HDAC4, HPX, YPEL2, APOOL, ADAT2, TP53INP2, CENPL, PTGES, CDC50B, FASTKD4, MEAF6, SLC4A2, ZNF8, SLC25A24, ACSL3, LYRM1, CDC42EP3, MSH6, H2BC13, KCTD10, SLC33A2, SLC50A1, TOMM70, ZSCAN2, MUC6,
VSTM1, ZNF750, MRAP, CAPN11, KCNJ4, PRELID3A, DAPK3, EZH1, TYW3, MED22, COPS5, PRPF40A, MTHFSD, MSMO1, HDAC3, CAPN5, METTL2A, SLC44A2

Decreased expression (89):
- TSPAN10 (tetraspanin 10)
- GRM2 (glutamate metabotropic receptor 2)
- SOX7 (SRY-box transcription factor 7)
- PGAP1 (post-GPI attachment to proteins inositol deacylase 1)
- KLF5 (KLF transcription factor 5)
- MESP1 (mesoderm posterior bHLH transcription factor 1)
- FAM209B (family with sequence similarity 209 member B)
- SLC39A4 (solute carrier family 39 member 4)
- ABCA10 (ATP binding cassette subfamily A member 10)
- FADS6 (fatty acid desaturase 6)
- CXCL1 (C-X-C motif chemokine ligand 1)
- B3GALT2 (beta-1,3-galactosyltransferase 2)
- ASCL3 (achaete-scute family bHLH transcription factor 3)
- APOA1 (apolipoprotein A1)
- HIGD1B (HIG1 hypoxia inducible domain family member 1B)
- GRM6 (glutamate metabotropic receptor 6)
- SLC37A2 (solute carrier family 37 member 2)
- OIT3 (oncoprotein induced transcript 3)
- IL2RB (interleukin 2 receptor subunit beta)
- THSD1 (thrombospondin type 1 domain containing 1)
- KRT17 (keratin 17)
- SULT1A2 (sulfotransferase family 1A member 2)
- PWWP3B (PWWP domain containing 3B)
- KY (kyphoscoliosis peptidase)
- CLDN16 (claudin 16)
- PROC (protein C, inactivator of coagulation factors Va and VIIIa)
- SLC25A31 (solute carrier family 25 member 31)
- KLRF1 (killer cell lectin like receptor F1)
- TNFRSF19 (TNF receptor superfamily member 19)
- SLC22A11 (solute carrier family 22 member 11)
- TTLL9 (tubulin tyrosine ligase like 9)
- COL20A1 (collagen type XX alpha 1 chain)
- TNR (tenascin R)
- CYP26A1 (cytochrome P450 family 26 subfamily A member 1)
- ENPP3 (ectonucleotide pyrophosphatase/phosphodiesterase 3)
- CCN5 (cellular communication network factor 5)
- C19orf25 (chromosome 19 open reading frame 25)
- ABCA12 (ATP binding cassette subfamily A member 12)
- SAMD14 (sterile alpha motif domain containing 14)
- AKAP6 (A-kinase anchoring protein 6)
- PCGF3 (polycomb group ring finger 3)
- SCARA3 (scavenger receptor class A member 3)
- PCSK2 (proprotein convertase subtilisin/kexin type 2)
- CALCOCO1 (calcium binding and coiled-coil domain 1)
- DIO2 (iodothyronine deiodinase 2)
- NME2 (NME/NM23 nucleoside diphosphate kinase 2)
- RBPJL (recombination signal binding protein for immunoglobulin kappa J region like)
- BAZ1B (bromodomain adjacent to zinc finger domain 1B)
- BPNT2 (3'(2'), 5'-bisphosphate nucleotidase 2)
- C9orf153 (chromosome 9 open reading frame 153)
- BCL3 (BCL3 transcription coactivator)
- TMEM98 (transmembrane protein 98)
- SLC22A25 (solute carrier family 22 member 25)
- ZNF365 (zinc finger protein 365)
- FBXO36 (F-box protein 36)
- MED8 (mediator complex subunit 8)
- KIT (KIT proto-oncogene, receptor tyrosine kinase)
- RAB34 (RAB34, member RAS oncogene family)
- ANKRD40 (ankyrin repeat domain 40)
- TMEM214 (transmembrane protein 214)
- PHF12 (PHD finger protein 12)
- CEP63 (centrosomal protein 63)
- RAB1B (RAB1B, member RAS oncogene family)
- CAPN3 (calpain 3)
- ZNF784 (zinc finger protein 784)
- C1orf210 (chromosome 1 open reading frame 210)
- DNAAF2 (dynein axonemal assembly factor 2)
- CYTIP (cytohesin 1 interacting protein)
- RAB24 (RAB24, member RAS oncogene family)
- CLIC4 (CLIC family member 4)
- COX6C (cytochrome c oxidase subunit 6C)
- MLH3 (mutL homolog 3)
- RNF123 (ring finger protein 123)
- MRPL17 (mitochondrial ribosomal protein L17)
- LCP1 (lymphocyte cytosolic protein 1)
- ADSS1 (adenylosuccinate synthase 1)
- TRIM3 (tripartite motif containing 3)
- ATP7B (ATPase copper transporting beta)
- THSD7A (thrombospondin type 1 domain containing 7A)
- FECH (ferrochelatase)
- SPARCL1 (SPARC like 1)
- SACK1G (scaffolding CK1 anchoring protein G)
- TMEM59 (transmembrane protein 59)
- FUT8 (fucosyltransferase 8)
- PLPPR4 (phospholipid phosphatase related 4)
- MRPL49 (mitochondrial ribosomal protein L49)
- HTT (huntingtin)
- C1QBP (complement C1q binding protein)
- IMMT (inner membrane mitochondrial protein)
